SCNN1A knockdown 96h HA1E
Homo sapiens, Enrichr library L1000 Kinase and GPCR Perturbations

Set type: genes differentially expressed after knockdown, knockout, mutation or overexpression of the named gene
Resource: https://clue.io/

Up-regulated or higher (300):
CLCN1 GRM8 CACNA1I CEP170B MED14 C1orf50 PDCD6 DHX38 MAU2 KDM5A TNFSF18 BAIAP2L2 ZKSCAN5 ACOT11 KRTAP4-7 CCDC85C HOXA1 ODAD2 PPM1D CETN1 CYB561 KLHL28 ABCC10 KCNJ14 AVPR1A
ULBP1 NCR1 WHRN SIGLEC8 MPPED1 CASP9 MTHFSD HOXA3 CNTN2 ELMO2 MLXIP REST SUGP1 MADD TRPC7 INPP1 SAFB LTF TFEB MCF2L VAV3 HCG4B TRIM62 ZKSCAN1 ROM1
ZBTB43 HES2 C2CD3 C2orf42 CCDC30 MED12 CASS4 KLHL20 RO60 HCAR3 PTPRJ GUCY2C AKAP1 TMEM63A HIF3A SRPK2 PLXNB2 FOXD2 LPCAT4 BMP15 SP2 MR1 ZNF304 TSPY1 KDM4C
TGFA SART3 RAB7A SETD4 LINC00652 ING1 SNTB2 MIER2 SYNJ1 CDK13 RORB TJAP1 KIAA0040 NHLH2 KLF17P1 ZBTB44 MLL4 IFNA21 KEAP1 FBXW10B PCDHGC3 OR1F2P APAF1 BPY2 MDM2
ZNF701 TRIM27 TERF2 GFRA2 DGKG PPP1R10 FBXO28 APOE PRY HCRTR2 SLC12A4 ATAD5 AP1G1 PPP1R17 SLC35E1 MOB1A SLC12A3 NR6A1 NPHP4 SPAG7 OR7E19P TRIP11 SOCS1 BPTF ZER1
SLCO1A2 NRXN2 ZNF337 TREM1 RAB3GAP2 ARHGEF7 PAPOLG DPF3 MTF2 NR1I2 ABCA2 SH2D3A EMX1 MYO7A WDR55 GP5 HOOK2 RPRD2 ZNF8 OR7C1 VPS4B TEX15 INF2 LIPE EDA
RAPGEF3 KIF25-AS1 SLC2A4 CPSF4 ZKSCAN4 CEACAM3 ADGRL1 TM2D1 LPAR2 ZNF419 HAP1 GLI1 ZNF586 CHST5 LOC730227 APPBP2 TUBBP5 TET3 NFRKB CDKN1A NOCT PDE4C TP53BP1 MAST2 MC2R
PPARD MVB12B SETX ZNF778 WNT10B NLRP3 BTN2A2 ZNF276 PACC1 ADCY1 HNF1A TAS2R14 EPS15L1 TRIM15 SMARCA5 LRRC41 ZNF324 IKBKB MCF2L-AS1 LSR STEEP1 CCDC7 WNT7A DOCK6 PLOD3
PREX2 ERBB3 PRDM13 MED25 ZNF45 RNF114 TYMS SBNO1 ZFHX2 MED13 TAAR5 TAF1A ZNF227 PFKL LCAT URGCP UBA6 PLXNB1 PIDD1 FSTL4 B3GNT3 MON1B STK38 ZNF550 DISC1
POLH SUPT7L OR7A17 ATP6V1D SAFB2 FGF16 SLC4A5 POM121L2 RAB40A RANBP10 MTNR1A ZNF3 CD80 CPT2 RGS6 TMEM94 GOSR1 ZNF274 OR3A3 RBM48 TBX6 RUBCN GJD2 KCND3 CEP41
TRAFD1 DCLK2 DIAPH2-AS1 BTBD18 IST1 ZNF292 ZNF614 RPS6KB1 APC2 ERICH1 DCAF7 GPR37L1 ZBTB7A ZNF79 BTN2A3P CNOT4 BLCAP MAPRE2 L3MBTL1 CALCR CYB5B C1orf35 TCL6 LOC100506571 MTCL2
CEP135 GREB1 UBR2 KIR3DL1 EPM2A B3GALT5 CHRNA10 CYTH2 ABCD4 TRIM26 LOC100130741 BTN2A1 EFR3B MCFD2 GPR45 MTF1 PPP4R4 AKAP17A MSH6 MYB S100A5 GPR157 CCP110 DNAH2 RNF8

Down-regulated or lower (300):
ABCE1, ACTB, ACTG1, ADAM19, ADM2, ADSL, AIMP2, AKAP5, AKT2, ALG12, ALG6, ALOX15, AQP5, ARMC9, ASIC4, ATAD3A, ATP2B3, AUNIP, AZGP1P1, BACH1, BCKDHB, BCS1L, BICDL1, BIRC5, CAMKK2,
CBLB, CBX5, CCDC85B, CCHCR1, CCIN, CCR10, CCT8, CD44, CDC20, CDC45, CDKAL1, CDKN2A, CENPO, CENPT, CFL1, CGGBP1, CIB2, CLDN11, CNOT9, CNTNAP2, COL19A1, COQ7, CPLX2, CPSF6, CSDC2,
CUL3, DBNDD1, DHX34, DNAI2, DNAJC4, EDC3, EEF1AKMT2, EEF1G, EIF4G2, ELP4, EMC1, EPHB2, ERCC1, EVC, EXOSC9, EXTL1, FAABTP, FAAP100, FAM76A, FAM86C1P, FANCA, FGF6, FKBP8, FRMD8, FRMPD4,
FSTL1, FZR1, GFRA3, GJA9, GLRX3, GNB1L, GNL3, GRM7, GUCA1B, GUCY1A2, H3-4, H6PD, HGH1, HMBS, HMGB1, HMGCS1, HNRNPK, HNRNPR, HRH2, HSPBP1, HTR1D, IGKV1D-8, IL5RA, INSL6, JPT2,
JUN, KAZALD1, KCNC3, KIR3DX1, KLF12, KLHL22, KPNB1, KRT3, KRT33B, KSR1, LIG3, LIMS3, LOC257152, LOXL3, LRP3, LSM12, LSM14A, LSM14B, LSS, MAL, MATR3, MBL1P, MCAT, MCRS1, MED16,
MED21, METTL5, MIF, MINAR1, MIS18A, MKRN3, MLST8, MMP16, MOS, MRM3, MRPL20, MRPL24, MRPL3, MSL3, MSN, MTHFR, MTIF2, MTMR8, MTNR1B, MTREX, MVD, MVK, NACA, NCAPH2, NCLN,
NCS1, NDUFA9, NDUFAF5, NECAB3, NENF, NF2, NOL10, NOL12, NOP14-AS1, NPAS1, NPM1, NPPB, NPR2, NPRL3, NUBP2, NUP93, OAZ3, ONECUT2, OR10C1, ORC3, PARVB, PDAP1, PDLIM7, PEX10, PHF24,
PIGC, PIGQ, PKLR, PKMYT1, PLA2G3, POLD2, POLR1E, POLR2I, PPA2, PRDM16, PRIM1, PRR16, PSMB4, PSPN, PTDSS2, PTMS, PYCR3, PYGL, PYGO1, RAD51B, RANBP1, RARB, RBM34, RCC1, RFC4,
RHBDD3, RMND5B, RNF121, RPA1, RPL10, RPL13, RPL15, RPL18, RPL22, RPL24, RPL27, RPL30, RPL4, RPL6, RPL7, RPL9, RPS13, RPS14, RPS15, RPS15A, RPS24, RPS27, RPS27A, RPS29, RPS6,
RXYLT1, SARDH, SARS2, SCLY, SCN8A, SEC22A, SERPINA3, SGSM3, SHARPIN, SHOX, SLC13A2, SLC25A22, SLC30A5, SLC66A1, SLC7A8, SMARCAL1, SMG5, SMG6, SMYD5, SNRPA1, SPG21, SPOUT1, SQLE, SREBF2, SRRD,
SSX5, ST3GAL2, ST8SIA2, STAU2, SZRD1, TAF12, TAF6L, TBL3, TFDP1, THOC5, TMEM160, TMOD2, TOP3B, TOP6BL, TPI1, TRAIP, TRBC2, TRBV10-2, TRIM3, TRMT61A, TRMT61B, TRPC3, TSPAN9, TSR3, TTC12,
TTLL1, TUBA3C, TUBG2, TUSC2, TXNRD3, U2AF2, UBE2V2, UROS, USP22, VPS50, WBP11, WDR18, WNT8B, WRAP53, XIST, XPOT, XRCC6, YJU2, ZBTB14, ZFPL1, ZMAT5, ZNF174, ZNF287, ZNF35, ZNF771
